Organism: Homo sapiens
Source: Enrichr library LINCS L1000 Chem Pert
Set type: genes differentially expressed after treatment with a drug or compound
Resource: https://clue.io/

Up-regulated or higher (9):
- TGFB3 (transforming growth factor beta 3)
- MDN1 (midasin AAA ATPase 1)
- GABRA6 (gamma-aminobutyric acid type A receptor subunit alpha6)
- ARPC2 (actin related protein 2/3 complex subunit 2)
- ITGB1BP1 (integrin subunit beta 1 binding protein 1)
- ALOX5AP (arachidonate 5-lipoxygenase activating protein)
- TRIB3 (tribbles pseudokinase 3)
- PTPRF (protein tyrosine phosphatase receptor type F)
- ADAM17 (ADAM metallopeptidase domain 17)

Down-regulated or lower (6):
DPYD RETREG2 CYP51A1 CROCC CD84 HLA-DMA

Gene set: CPC001 VCAP 6H-cosmosiin-10.0
